Gene set: BRD-M86331534_BJM-ctd2-9_VCAP_6.0_h_10.0_um
Species: Homo sapiens
Database: Harmonizome dataset LINCS L1000 CMAP Signatures of Differentially Expressed Genes for Small Molecules
Set type: small molecule perturbation
Association: gene-small molecule associations by differential expression of gene following small molecule perturbation
Measurement: gene expression by L1000 assay

Increased expression (237):
CCL2, PLA2G2A, KDM3A, FCGR2B, EMP1, NRCAM, TLR2, KLF2, MEX3C, PLVAP, SPRY1, IGFBP2, TUBB2A, SPOCK2, BIRC3, EFNA1, SLC7A5, COLEC12, RHOB, SDC4, RYBP, SOD2, TMEM176A, TICAM1, ARHGEF2,
WTAP, BMP2, CADM1, CXCL8, TMEM100, TARS1, KLHL24, ASNS, DUSP3, KLF6, SERPINA3, IFT57, CA2, WARS1, KHDC4, CDKN1A, SECISBP2L, NFATC1, OGT, DNAJB9, SOX9, RNMT, MAFF, TRIB1, RGCC,
CCN1, CEBPG, ACKR3, CBS, NFKBIE, NEBL, COXFA4L2, NRIP1, JUN, PNRC1, ADH1B, IFRD1, DCN, CD24, ATF3, NIBAN1, MT1M, KIAA0040, INHBB, ADM, VEGFA, GUSBP3, TNFRSF11B, PER1, CTH,
MARS1, DSC2, ARL4C, VSIG4, AUTS2, EIF5, GTPBP2, ITGB1, SCG2, SLC38A1, FLOT1, CARS1, CCL8, KLF9, NFIL3, CXCL10, SFTPB, CLEC3B, UCHL1, PSAT1, ABAT, RNF128, DEPP1, BPGM, SST,
SELE, PTX3, JUNB, TSC22D3, HSPA5, VCAM1, HERPUD1, PEG10, YARS1, TRIB3, ATF4, CX3CL1, BTG1, NFKBIA, SLC7A11, KRT14, OPTN, TOX, SCGB2A2, 1060P11.3, ARHGAP29, BTG2, BMAL1, GRB10, BGN,
NUPR1, SOX4, DYNLT3, OSBPL1A, CCL20, IGFBP5, CTSS, IL32, STC2, RCAN1, GADD45B, CEMIP, SHMT2, TIMP3, BAMBI, CSRNP2, CEMIP2, PDGFA, DDIT3, FOXO4, CYP1B1, IGKV1-5, XBP1, TUFT1, TGFBI,
CEP15, CYP1A1, HBP1, LDOC1, FOXO3, NEDD9, BNIP3L, DDR1, DDIT4, LARP6, CNN3, FILIP1L, TNFAIP6, DUSP6, AHR, ZFP36, DUSP10, INSIG1, GEM, INHBA, SLC39A14, PTPRE, RND3, LUM, RUBCNL,
SGCE, NAMPT, NARS1, TNFAIP2, ZNF24, TUBB2B, CCNG2, INSIG2, ASS1, YBX3, TP53, AREG, CEBPD, SLC7A7, AZGP1, CEBPB, H1-0, FZD7, CYB5R2, BCAM, BCL3, RAB11FIP1, CYB5A, PCK2, CRISPLD2,
HSPA1A, TNFRSF12A, PMAIP1, MGP, CHAC1, ICAM1, AARS1, STK26, SLC19A2, DTNA, DUSP1, HSPA6, CHI3L2, RCBTB2, GARS1, TNFAIP3, NNMT, EGR1, SLC2A6, MTHFD2, IGFBP3, PIEZO2, CHI3L1, TMEM176B, KLF4,
MYO6, TCIM, SARS1, MAN1A1, PLAGL1, MTSS1, PPP1R15A, NBPF10, HSPA13, RELB, ATP1B1, HES1

Decreased expression (166):
AHNAK2, AQP3, ASF1B, ASPM, ASRGL1, ATP1B3, AURKA, B3GNT1, BIRC5, BST2, BUB1, CA12, CAPN3, CBR3, CCL5, CCNA2, CCNB2, CCNE2, CCNF, CDC20, CDC25A, CDC25C, CDC45, CDC6, CDCA3,
CDCA4, CDCA8, CDK1, CDKN2C, CDKN3, CEACAM5, CENPA, CENPE, CENPF, CENPM, CENPU, CEP55, CFI, CHEK2, CLU, COL4A6, CSNK1E, CST7, DDX10, DEFB1, DEPDC1, DLGAP5, DNAJC9, DONSON, DTL,
ECI2, EMX2, ESPL1, ESR1, EXOSC4, EZH2, FANCI, FASTKD5, FEN1, FLRT2, FOXM1, FXYD3, GALNT12, GEMIN4, GINS1, GPNMB, GREB1, GTSE1, HJURP, HMMR, HOXB7, IFI16, IFI44, IFIT1, IGF1,
IGFBP7, IMPDH2, ISG15, KAZN, KIF14, KIF15, KIF20A, KIF2C, KIF4A, KIFC1, KPNA2, LIG1, LMNB1, LOC100505650, MAD2L1, MCM10, MCM2, MCM4, MCM5, MECOM, MIS18A, MITF, MKI67, MSLN, MUC4,
MYBL2, MYC, MYH11, NCAPG, NCAPG2, NCAPH, NDC80, NEIL3, NOP56, NPTXR, NR2F2, NUSAP1, OIP5, PBK, PCLAF, PCNA, PI3, PIK3C2B, PIMREG, PLK1, PNMA8A, PODXL, POLE2, POLR3K, PRC1,
PRKAR2A, PRPF19, PSRC1, PTDSS1, PTTG1, PURA, RCC1, RRM1, RRM2, SAMM50, SCGB2A1, SERPINB3, SERPINB4, SERPINE2, SFN, SHCBP1, SLC16A3, SORD, SPAG5, SPARCL1, SPDEF, TACC3, TCN1, TDP1, TMEM109,
TOP2A, TPX2, TRIP13, TROAP, TSEN2, TTK, TYMS, TYRP1, UBE2C, UBE2S, VANGL1, VDAC3, VRK1, WT1, WWTR1, ZNF185
